Gene list: Gallic acid_HOP62
Species: Homo sapiens
Database: Harmonizome dataset Tahoe Therapeutics Tahoe 100M Perturbation Atlas
Description: Gallic acid perturbation in HOP62 cell line (Tahoe Therapeutics)
Set type: drug perturbation
Association: gene-drug perturbation associations by differential expression of gene following drug perturbation
Measurement: gene expression by RNA-seq

Increased expression (100):
AHNAK, ENO1, COL5A1, PLOD2, UACA, CD44, SERPINE1, DCBLD2, COL6A3, MYH9, MAP4K4, NAV1, ITGA3, HSP90AA1, HSP90AB1, AKAP12, ACTG1, ERRFI1, PLEC, MT2A, SIPA1L1, PITPNC1, MYO10, PPFIBP1, HMGA2,
MPRIP, SEPTIN9, TRIO, ASPH, DNMBP, SPOCK1, RFX8, DST, AXL, EEF2, TIMP1, HSPA8, WWOX, VEGFA, RRM2, BICD1, ANXA2, SMAD3, MCL1, LAMB3, EFNA5, ZBTB38, NIBAN2, MAP1B, BNIP3,
GRAMD1B, ITPR3, MLPH, TPM3, PRSS23, RPL3, NALF1, RHBDF2, ITGA2, DOCK5, PTPRM, SYNE2, KCNMA1, LDHA, AGAP1, ATP2B4, APP, HNRNPA1, LAMC1, ANGPTL4, MSN, IMMP2L, PCBP2, POTEF, PALM2AKAP2,
PMEPA1, ACTN4, RPL23, GPC5, CAPRIN2, PODXL, ASAP2, UCHL1, EEF1A1, NPM1, JAG1, ARHGAP22, RPS3, WWTR1, MACF1, SPTBN1, MYL6, KIAA1549L, RPS12, VEGFC, ANKRD11, CALR, NFE2L1, FAT1, RPL4

Decreased expression (100):
GAPDH IGF2 HSPA5 FN1 CDH13 CXCL8 EGR1 HSP90B1 NDRG1 VIM ELL2 FNDC3B SPAG9 SPARC TMSB10 BCAT1 MORF4L2 RRBP1 CD109 RBPJ LCORL SEC31A IER3 NGLY1 SETD5
STC1 TGFBI APBB2 GOLGA4 WSB1 CCND1 HDLBP SIPA1L3 NF1 SBF2 RAB1A TMEM263 RNMT WDR45B SEC24A CANX FAM13A NAMPT ERO1A RBMS3 FMN1 KDM3A IGFBP4 PDE10A PIK3C2A
GNAS APOLD1 BTG1 BIRC6 AP3B1 RTN4 LOX ADARB1 LMAN1 PTMA SEC24D PABPC1 ARL6IP1 TAS2R14 WASF2 BRIP1 ADM INHBA RBM39 RAP1B FNIP1 COPB1 P4HA1 IL1B COPB2
ZFAND3 ADAMTS6 TTC3 NUFIP2 RLF SCD MIMS1 CALU POLR2A USP3 ZCCHC7 KDM5B NABP1 VCL TPX2 MIS18BP1 CBFA2T2 TRPC4AP ARIH1 SDK1 GOLT1B RAB2A SRP54 PTGS2 GFPT1
